# BRD-A19633847_PERHEXILINE MALEATE_HCC515_24.0_h_10.0_um

Organism: Homo sapiens
Source: Harmonizome dataset LINCS L1000 CMAP Signatures of Differentially Expressed Genes for Small Molecules
Set type: small molecule perturbation
Association: gene-small molecule associations by differential expression of gene following small molecule perturbation
Measurement: gene expression by L1000 assay

Increased expression (57):
1060P11.3 ALDOC AMDHD2 BNIP3L C6orf62 CD163 CHI3L1 CPA3 CTSB CTSL CYP51A1 DDIT3 DHCR7 DHDDS DNAJB9 DUSP5 FADS1 FADS2 FDFT1 GNPDA1 GPNMB HBP1 HMGCS1 HMOX1 HSD17B7
ICAM1 INSIG1 ISG20 KLHL24 LPIN1 LSS MAP1LC3B MARCKS MT1X MTSS1 NEAT1 NPC1 NPC2 PSAP RELB RRAGC RRAGD SC5D SCD SERPINA1 SLC2A6 SLC7A11 SORL1 SPP1 TKT
TMEM41B TPP1 TSC22D3 VEGFA WIPI1 ZNF586 ZNF91

Decreased expression (58):
- DTL (denticleless E3 ubiquitin protein ligase adapter)
- MCM6 (minichromosome maintenance complex component 6)
- MYBL2 (MYB proto-oncogene like 2)
- BRCA1 (BRCA1 DNA repair associated)
- AURKA (aurora kinase A)
- TOP2A (DNA topoisomerase II alpha)
- ZWINT (ZW10 interacting kinetochore protein)
- VRK1 (VRK serine/threonine kinase 1)
- NOP56 (NOP56 ribonucleoprotein)
- SNRPB (small nuclear ribonucleoprotein polypeptides B and B1)
- RRM2 (ribonucleotide reductase regulatory subunit M2)
- NUP107 (nucleoporin 107)
- TMPO (thymopoietin)
- TRIP13 (thyroid hormone receptor interactor 13)
- PCNA (proliferating cell nuclear antigen)
- LIG1 (DNA ligase 1)
- BCHE (butyrylcholinesterase)
- IGFBP3 (insulin like growth factor binding protein 3)
- CDK2 (cyclin dependent kinase 2)
- ANP32E (acidic nuclear phosphoprotein 32 family member E)
- RANBP1 (RAN binding protein 1)
- CSE1L (chromosome segregation 1 like)
- CCNA2 (cyclin A2)
- APOBEC3B (apolipoprotein B mRNA editing enzyme catalytic subunit 3B)
- DLGAP5 (DLG associated protein 5)
- ITM2A (integral membrane protein 2A)
- NUP85 (nucleoporin 85)
- HEG1 (heart development protein with EGF like domains 1)
- H2AX (H2A.X variant histone)
- MCM5 (minichromosome maintenance complex component 5)
- TUBG1 (tubulin gamma 1)
- FEN1 (flap structure-specific endonuclease 1)
- SRSF7 (serine and arginine rich splicing factor 7)
- KIF20A (kinesin family member 20A)
- CDK1 (cyclin dependent kinase 1)
- BIRC5 (baculoviral IAP repeat containing 5)
- MCM2 (minichromosome maintenance complex component 2)
- CDC25A (cell division cycle 25A)
- PRC1 (protein regulator of cytokinesis 1)
- CDC45 (cell division cycle 45)
- KIF18B (kinesin family member 18B)
- MYCBP (MYC binding protein)
- MCM7 (minichromosome maintenance complex component 7)
- SORD (sorbitol dehydrogenase)
- PCLAF (PCNA clamp associated factor)
- BOP1 (BOP1 ribosomal biogenesis factor)
- RRM1 (ribonucleotide reductase catalytic subunit M1)
- EZH2 (enhancer of zeste 2 polycomb repressive complex 2 subunit)
- NR2F2 (nuclear receptor subfamily 2 group F member 2)
- BUB1 (BUB1 mitotic checkpoint serine/threonine kinase)
- ATAD2 (ATPase family AAA domain containing 2)
- FABP5 (fatty acid binding protein 5)
- GINS1 (GINS complex subunit 1)
- TPX2 (TPX2 microtubule nucleation factor)
- CEP55 (centrosomal protein 55)
- CTPS1 (CTP synthase 1)
- FANCI (FA complementation group I)
- CENPU (centromere protein U)
